Organism: Homo sapiens
Source: Harmonizome dataset LINCS L1000 CMAP Chemical Perturbation Consensus Signatures
Set type: small molecule perturbation
Association: gene-small molecule associations by differential expression of gene following small molecule perturbation
Measurement: gene expression by L1000 assay

Increased expression (224):
COL3A1, COL1A1, LUM, RPS15A, NUP205, SIRT4, WNT5A, COL1A2, TBCB, RPL22, MSH6, TPM1, PRSS12, PGRMC1, RPS3A, HDAC2, VDAC1, DDR2, MSTN, LAMA4, CDH11, COL6A3, ANKS1A, WNT2B, SNRPF,
COL4A1, SPARCL1, ATP2B4, PDZRN3, LIMA1, HOXB6, ZEB1, DCN, IGF2BP2, MEIS1, CEL, IGFBP5, RET, ANXA6, UFSP2, RECK, TAF7, SLC4A1AP, SCAND1, ACKR4, TENM4, PER3, PLA2G4C, PLAT, S100A7,
POLR1F, COL5A1, ZNF146, HAND1, MCFD2, RRAD, ADAM8, AHR, SERPINH1, GNG12, ATRN, RNPS1, DYNC2LI1, SERTAD2, PALLD, NABP1, LOX, PHKB, FTSJ1, ATP13A3, DRC9, ZNF23, THUMPD2, CCNA2, SEPTIN11,
LRP6, CCND1, THAP12, LOC100130331, MAP4K3, STAB1, CNR2, TLR5, ERO1A, COPB2, COL6A1, TIMP3, OLFML3, DDX47, PHF3, KRT12, PTPN12, SPATA6L, CTSL, ALOX5AP, VSTM4, PAFAH1B1, CLCA2, DUOX1, IFI16,
ACTA2, ADH1C, IL19, LCOR, LARP4, FAM20B, HEG1, SYNE3, MAPK9, ADAM12, KIN, C1QB, TAS2R14, NMBR, FMO3, LRRC8B, PLA2G3, RAB1B, PCDHGB6, ICAM3, MAP3K6, IRAK3, TP53BP2, TCEAL9, TMEM43,
RAD21L1, CEP170, GAGE1, MS4A4A, RIMBP2, UBXN7, UCK2, UNC5C, GSTM4, PIBF1, TCERG1, TFB2M, FADD, GBE1, LOC730101, POSTN, STEAP1B, VGLL3, GOLGA5, PSMB4, P4HA1, ZNF274, ECM2, GALNT7, SDHB,
SERPINB1, GCFC2, EPRS1, SMC4, SLC25A24, TBX6, POGK, COL6A2, HLA-DPA1, FCGR2B, RPS21, FOXL2, MTMR8, GOLIM4, BCL2, EDEM3, KCNK3, PCDH17, SNX24, CD248, BCKDHA, NCOA3, ADCY7, TXNRD1, SPARC,
PTK2, S100A9, FN1, CLIP3, SERPINB3, DOP1B, NFASC, ZNF573, HEPH, PDCD5, SNX2, RND3, ACAP2, RPS27A, DAB2, EXTL2, CAND1, RPAP3, TAF1B, SERPING1, OLAH, STAC, CTNNA1, LRRC17, PDS5A,
IL15RA, LAMTOR3, EMP1, PCDHA2, SMG1, LAMC1, UBA2, MPHOSPH10, NHERF2, PRKY, PAM, HTRA2, PPFIA1, SEC23IP, CD53, CYB5A, ARSJ, ECT2, ZFP30, PANX1, BRIX1, ARMCX2, POLR2C, LMNA

Decreased expression (311):
RPL32, CNMD, RPL19, RPS23, C2orf72, NENF, UBE4A, RPL37A, CD8B, RPS18, CD8A, B3GNT4, USP19, LRPAP1, ZFYVE9, THOP1, COLQ, OPLAH, RPL31, NMRK2, NPHS1, KANSL3, TRIM17, NLGN3, CHMP4A,
IZUMO4, AKAP3, SLC5A2, NKX2-5, ACTL7A, LONRF3, COL17A1, SPOCK2, SLC22A14, EML3, CTNND2, RLBP1, PRND, RPL23A, RPLP1, IGSF1, GIT1, BEGAIN, BCL2L1, MTMR9, MAGEC2, TMA7, RPS24, PRF1, R3HCC1L,
OXCT2, SHCBP1L, CGB3, AFP, ECE2, PPIA, RPS10, DMTN, BLCAP, SPAM1, INSL4, ADAMTS13, AURKC, FNDC4, PPP1R17, ATG2A, APOM, PITX3, SPAG11B, BTBD18, MAP3K10, MST1, AMBP, SEC11A, BOK,
KLRK1, CD3G, PDE4B, TESK2, CEND1, IL17B, GPR137, TSKS, PRRG2, AURKB, GNMT, PIK3C2B, TRIM46, POM121, IDUA, TLL2, LOC283683, EEF1A1, HPCAL4, ZMPSTE24, NECAB2, RND1, OR3A3, AQP7, CTCF,
MON1B, RNF186, ZBTB25, PLIN1, PCDHGA9, ACTL7B, IL18BP, MYBPC3, SKIL, RPL7A, NR3C1, SNF8, PCDHB3, AIRE, GNG3, KDM4A, ZNF446, LCN1, MC4R, FNDC8, ECEL1, NEUROD2, CASP5, FECH, TOM1L2,
SYNGR4, KLRG1, SIL1, GRK1, LGALS8, ADM2, OR10J1, TECR, H1-1, CD70, KIF5C, SCAND2P, SLC49A3, CLDN11, COL9A1, RPL21, DPP6, ZNF839, MAZ, TNP1, ACSBG2, WIF1, WNT10B, MTCH2, NOS2,
TESC, ADPRH, TP53TG1, ALOX15B, SIGLEC5, HTR1A, ACR, TAOK1, RPSA, MAPK4, FKBP8, LENEP, COX5A, CRYBB2, POLR2J, SLC66A2, PRM1, ADGRG2, MYD88, SLC6A12, ORC1, GRIK5, PAFAH2, NAGPA, BTRC,
TNN, ADAM11, MARCHF6, POLE, H1-3, RPL41, SNAPC2, ZNF8, MYBL1, KLRC3, SLC22A6, GALR3, RBM38, SLC22A8, OSGIN1, H1-0, ALPG, DMRT1, DUSP8, KIF21B, CHRNB2, PI15, SOCS7, LINC01565, DCAF11,
ASIC2, KCNAB3, RABL6, TIMM22, SULT4A1, BBLN, BCAP31, ODF1, TMEM53, ZNF208, CA5BP1, SHMT1, NOCT, AMBRA1, DRG2, ADGRB2, PHLDA3, ATXN7L1, LINC01260, QPCTL, HOXC13, SPR, FZD9, TMEM59L, RUNDC3B,
EPB42, GPX4, CELA3B, CASZ1, RPS9, PDXK, GPATCH3, PCDHA10, OR1F2P, UGGT1, YPEL1, GRIK4, CFL1, PMFBP1, PPT1, KIFC3, GGTLC2, PIN1P1, LIPE, PVT1, CCNE1, PLA2G6, KIR2DS4, MATN3, DOK3,
SLC66A3, THBS4, NAPA, AHSP, EFR3A, ARVCF, BRDT, SERTAD3, MMP17, IGFLR1, LGI2, ABHD4, KL, CSNK2A2, RBFOX1, AP3S2, KYNU, HGFAC, RNF185, SNCA, RCAN3, EBLN2, DISC1, MYT1L, NCDN,
FKBP6, LINC00667, ZFR2, LPAR4, PGK2, MFGE8, ENTPD6, LINC03124, NBR2, BLM, GPRC5B, DUSP9, SLC68A1, ASF1B, LIM2, BRINP3, BIN3, PMS2P5, OPRK1, GNLY, RNF123, HOXD9, FURIN, AKIRIN1, VAV1,
ARR3, SEMA6D, OSBP2, CITED1, RSPH6A, ZHX2, MT1G, POLR2J2, MYCNOS, PLA2G2D, PPP2R2D

Gene set: BRD-K27083306
